# CPC001 HA1E 6H-ag 494-10.0

Organism: Homo sapiens
Source: Enrichr library LINCS L1000 Chem Pert
Set type: genes differentially expressed after treatment with a drug or compound
Resource: https://clue.io/

Up-regulated or higher (69):
- GADD45B (growth arrest and DNA damage inducible beta)
- CCR3 (C-C motif chemokine receptor 3)
- BCL6 (BCL6 transcription repressor)
- INHBE (inhibin subunit beta E)
- CERS4 (ceramide synthase 4)
- CASC3 (CASC3 exon junction complex subunit)
- ARID1A (AT-rich interaction domain 1A)
- INTS9 (integrator complex subunit 9)
- TSR3 (TSR3 ribosome maturation factor)
- CD68 (CD68 molecule)
- AKAP13 (A-kinase anchoring protein 13)
- ARSD (arylsulfatase D)
- NR4A2 (nuclear receptor subfamily 4 group A member 2)
- DR1 (down-regulator of transcription 1)
- NRTN (neurturin)
- KLHDC8A (kelch domain containing 8A)
- XPNPEP2 (X-prolyl aminopeptidase 2)
- HSPH1 (heat shock protein family H (Hsp110) member 1)
- PTK2B (protein tyrosine kinase 2 beta)
- CASP1 (caspase 1)
- TCTN3 (tectonic family member 3)
- ALDH9A1 (aldehyde dehydrogenase 9 family member A1)
- GABRA2 (gamma-aminobutyric acid type A receptor subunit alpha2)
- IGHM (immunoglobulin heavy constant mu)
- ABHD4 (abhydrolase domain containing 4, N-acyl phospholipase B)
- MAP2K2 (mitogen-activated protein kinase kinase 2)
- INPP5B (inositol polyphosphate-5-phosphatase B)
- IQGAP1 (IQ motif containing GTPase activating protein 1)
- HMBS (hydroxymethylbilane synthase)
- FOXC2 (forkhead box C2)
- C5 (complement C5)
- HDC (histidine decarboxylase)
- NR0B2 (nuclear receptor subfamily 0 group B member 2)
- CCND2 (cyclin D2)
- CYP1A2 (cytochrome P450 family 1 subfamily A member 2)
- ATP6V0E1 (ATPase H+ transporting V0 subunit e1)
- POLR2I (RNA polymerase II subunit I)
- CGGBP1 (CGG triplet repeat binding protein 1)
- DCAF11 (DDB1 and CUL4 associated factor 11)
- ADH5 (alcohol dehydrogenase 5 (class III), chi polypeptide)
- NR0B1 (nuclear receptor subfamily 0 group B member 1)
- DTL (denticleless E3 ubiquitin protein ligase adapter)
- ACOX1 (acyl-CoA oxidase 1)
- HLA-DRA (major histocompatibility complex, class II, DR alpha)
- ERAL1 (Era like 12S mitochondrial rRNA chaperone 1)
- FLJ42627 (uncharacterized LOC645644)
- NCR1 (natural cytotoxicity triggering receptor 1)
- GPRASP3 (G protein-coupled receptor associated sorting protein family member 3)
- PTMA (prothymosin alpha)
- NPM1 (nucleophosmin 1)
- APOBEC3B (apolipoprotein B mRNA editing enzyme catalytic subunit 3B)
- APOBEC3A (apolipoprotein B mRNA editing enzyme catalytic subunit 3A)
- KIAA0319 (KIAA0319)
- ANK1 (ankyrin 1)
- ZWINT (ZW10 interacting kinetochore protein)
- ATP6V0A1 (ATPase H+ transporting V0 subunit a1)
- WSB1 (WD repeat and SOCS box containing 1)
- MTMR7 (myotubularin related protein 7)
- SHTN1 (shootin 1)
- GRN (granulin precursor)
- PGM5 (phosphoglucomutase 5)
- ETF1 (eukaryotic translation termination factor 1)
- AIF1 (allograft inflammatory factor 1)
- RAD50 (RAD50 double strand break repair protein)
- WASHC3 (WASH complex subunit 3)
- NR4A3 (nuclear receptor subfamily 4 group A member 3)
- TRAM2 (translocation associated membrane protein 2)
- TMEM258 (transmembrane protein 258)
- ALDOA (aldolase, fructose-bisphosphate A)

Down-regulated or lower (28):
- TP53BP2 (tumor protein p53 binding protein 2)
- DNM1L (dynamin 1L)
- ASXL2 (ASXL transcriptional regulator 2)
- NPC1 (NPC intracellular cholesterol transporter 1)
- ARPC2 (actin related protein 2/3 complex subunit 2)
- COL2A1 (collagen type II alpha 1 chain)
- MTHFD2 (methylenetetrahydrofolate dehydrogenase (NADP+ dependent) 2, methenyltetrahydrofolate cyclohydrolase)
- ABCA5 (ATP binding cassette subfamily A member 5)
- GNL3L (G protein nucleolar 3 like)
- PKLR (pyruvate kinase L/R)
- NUP93 (nucleoporin 93)
- ITGB5 (integrin subunit beta 5)
- DNAI2 (dynein axonemal intermediate chain 2)
- ARHGAP28 (Rho GTPase activating protein 28)
- CSGALNACT2 (chondroitin sulfate N-acetylgalactosaminyltransferase 2)
- ADARB1 (adenosine deaminase RNA specific B1)
- PEX5 (peroxisomal biogenesis factor 5)
- RFC5 (replication factor C subunit 5)
- DNASE1L1 (deoxyribonuclease 1 like 1)
- ABCA6 (ATP binding cassette subfamily A member 6)
- SOX11 (SRY-box transcription factor 11)
- CCDC92 (coiled-coil domain containing 92)
- FAT1 (FAT atypical cadherin 1)
- MAP2K3 (mitogen-activated protein kinase kinase 3)
- ASCC3 (activating signal cointegrator 1 complex subunit 3)
- PTPN1 (protein tyrosine phosphatase non-receptor type 1)
- AP1M2 (adaptor related protein complex 1 subunit mu 2)
- DAXX (death domain associated protein)
